# fulvestrant-1043

Organism: Homo sapiens
Source: Harmonizome dataset CMAP Signatures of Differentially Expressed Genes for Small Molecules
Set type: small molecule perturbation
Association: gene-small molecule associations by differential expression of gene following small molecule perturbation
Measurement: gene expression by microarray

Increased expression (99):
- AKR7A3 (aldo-keto reductase family 7 member A3)
- ALDH1A3 (aldehyde dehydrogenase 1 family member A3)
- ARHGAP35 (Rho GTPase activating protein 35)
- ARID3A (AT-rich interaction domain 3A)
- ARL4C (ARF like GTPase 4C)
- ATP8B1 (ATPase phospholipid transporting 8B1)
- ATP9A (ATPase phospholipid transporting 9A)
- B4GALT6 (beta-1,4-galactosyltransferase 6)
- BBS4 (Bardet-Biedl syndrome 4)
- BIK (BCL2 interacting killer)
- BMP5 (bone morphogenetic protein 5)
- BTG2 (BTG anti-proliferation factor 2)
- BTN2A2 (butyrophilin subfamily 2 member A2)
- CABYR (calcium binding tyrosine phosphorylation regulated)
- CBLB (Cbl proto-oncogene B)
- CCNG2 (cyclin G2)
- CD59 (CD59 molecule (CD59 blood group))
- CFLAR (CASP8 and FADD like apoptosis regulator)
- COBLL1 (cordon-bleu WH2 repeat protein like 1)
- CRISPLD2 (cysteine rich secretory protein LCCL domain containing 2)
- CYP1A1 (cytochrome P450 family 1 subfamily A member 1)
- CYP20A1 (cytochrome P450 family 20 subfamily A member 1)
- DDIT4 (DNA damage inducible transcript 4)
- DNAJB2 (DnaJ heat shock protein family (Hsp40) member B2)
- EFNA1 (ephrin A1)
- ENC1 (ectodermal-neural cortex 1)
- EPB41L5 (erythrocyte membrane protein band 4.1 like 5)
- FAM149B1 (family with sequence similarity 149 member B1)
- FGD6 (FYVE, RhoGEF and PH domain containing 6)
- GAS6 (growth arrest specific 6)
- GUSBP3 (GUSB pseudogene 3)
- ID1 (inhibitor of DNA binding 1)
- ID3 (inhibitor of DNA binding 3)
- IL1R1 (interleukin 1 receptor type 1)
- INO80B (INO80 complex subunit B)
- INSR (insulin receptor)
- ITM2B (integral membrane protein 2B)
- JUND (JunD proto-oncogene, AP-1 transcription factor subunit)
- KAT5 (lysine acetyltransferase 5)
- KLHL24 (kelch like family member 24)
- LGALS8 (galectin 8)
- LONP2 (lon peptidase 2, peroxisomal)
- LPIN1 (lipin 1)
- LYN (LYN proto-oncogene, Src family tyrosine kinase)
- LYPD3 (LY6/PLAUR domain containing 3)
- MAP3K14 (mitogen-activated protein kinase kinase kinase 14)
- MCL1 (MCL1 apoptosis regulator, BCL2 family member)
- MEAK7 (MTOR associated protein MEAK7)
- MKNK2 (MAPK interacting serine/threonine kinase 2)
- NBEAL2 (neurobeachin like 2)
- NCOA1 (nuclear receptor coactivator 1)
- NEBL (nebulette)
- NEK3 (NIMA related kinase 3)
- NSD3 (nuclear receptor binding SET domain protein 3)
- PDCD6 (programmed cell death 6)
- PHKB (phosphorylase kinase regulatory subunit beta)
- PIP5K1A (phosphatidylinositol-4-phosphate 5-kinase type 1 alpha)
- PKP2 (plakophilin 2)
- PLA2G10 (phospholipase A2 group X)
- PLPPR2 (phospholipid phosphatase related 2)
- PNRC1 (proline rich nuclear receptor coactivator 1)
- PRKAR1B (protein kinase cAMP-dependent type I regulatory subunit beta)
- PTPRF (protein tyrosine phosphatase receptor type F)
- PTTG3P (pituitary tumor-transforming 3, pseudogene)
- RABGAP1L (RAB GTPase activating protein 1 like)
- RPS2 (ribosomal protein S2)
- SASH1 (SAM and SH3 domain containing 1)
- SCCPDH (saccharopine dehydrogenase (putative))
- SCD (stearoyl-CoA desaturase)
- SEC22A (SEC22 homolog A, vesicle trafficking protein)
- SEC24A (SEC24 homolog A, COPII component)
- SLC2A10 (solute carrier family 2 member 10)
- SMAD6 (SMAD family member 6)
- SNORA21 (small nucleolar RNA, H/ACA box 21)
- SRSF8 (serine and arginine rich splicing factor 8)
- ST3GAL2 (ST3 beta-galactoside alpha-2,3-sialyltransferase 2)
- ST3GAL4 (ST3 beta-galactoside alpha-2,3-sialyltransferase 4)
- STAT6 (signal transducer and activator of transcription 6)
- SUGP1 (SURP and G-patch domain containing 1)
- SUZ12P1 (SUZ12 pseudogene 1)
- SYCP2 (synaptonemal complex protein 2)
- TAF5L (TATA-box binding protein associated factor 5 like)
- TCF7L2 (transcription factor 7 like 2)
- TFPI (tissue factor pathway inhibitor)
- TMC6 (transmembrane channel like 6)
- TMT1A (thiol methyltransferase 1A)
- TPP1 (tripeptidyl peptidase 1)
- TRA2A (transformer 2 alpha homolog)
- TRAF4 (TNF receptor associated factor 4)
- TRIM2 (tripartite motif containing 2)
- TRIM33 (tripartite motif containing 33)
- TTC9 (tetratricopeptide repeat domain 9)
- TXNIP (thioredoxin interacting protein)
- VAMP4 (vesicle associated membrane protein 4)
- WSB1 (WD repeat and SOCS box containing 1)
- WWTR1 (WW domain containing transcription regulator 1)
- ZBTB10 (zinc finger and BTB domain containing 10)
- ZNF24 (zinc finger protein 24)
- ZNF609 (zinc finger protein 609)

Decreased expression (100):
AEN, AIRIM, AMPD2, ANKEF1, APPL1, ASB13, ATAD5, BYSL, C1orf216, CBFA2T3, CCND1, CCNE1, CCNJ, CDC37L1, CDT1, CEBPZ, CHMP7, CINP, CNPY3, COA7, COCH, COLGALT1, CPTP, CTPS1, CXCL12,
DIP2A, DVL1, EEF2KMT, EGR3, FAM86B1, FHL2, FHOD1, FOXC1, FPGS, GJA1, GRWD1, HLA-DRB1, HSPB8, HYAL2, IER3, IGFBP4, IPPK, KIFC1, MAP6D1, MDN1, MED22, METTL16, METTL8, MICALL2, MSL1,
MYBL1, MYC, NCS1, NEIL3, NIP7, NMRK1, NOP2, NPM3, NPY1R, NSMF, PAQR4, PDZK1, PGCKA1, PLEKHO1, POLR1E, POLR1G, PTCD2, PUM3, PUS1, PWP2, PYGB, RAI14, RAPGEFL1, RASGRP1, RBBP8,
RBM38, RCL1, REV1, RHOBTB1, RIPK1, RNF44, RPP25, SLC29A2, SNIP1, STC2, TCOF1, TET3, TGFBRAP1, THOP1, TMEM115, TMEM164, TOPORS, TPBG, TSKU, TTLL12, UTP20, WDR3, WDR43, YBX2, ZNF239
